Set: LJP006 HME1 3H-AZD-8055-10
Species: Homo sapiens
Database: Enrichr library LINCS L1000 Chem Pert
Set type: genes differentially expressed after treatment with a drug or compound
Resource: https://clue.io/

Up-regulated or higher (53):
KLF6, CHIC2, RALBP1, ARID5B, WSB1, TLK2, IRF1, TPBG, AGR2, KLHL21, ANXA1, HBP1, PNRC1, TFPI, PPP1R15A, GADD45B, TSC22D3, IER2, TCIM, RND1, CEP57, ICAM1, NEAT1, CALCOCO2, GULP1,
STAT1, MET, VNN1, GABARAPL1, TGIF1, MAP7, RIOK3, SATB1, DUSP6, PLSCR4, FOSB, ISG20, COBL, CCN2, BTG1, DDX3Y, DEPP1, GBP2, JUNB, RGCC, ATF3, RGS2, CCNG2, TSPAN8, EGR1,
FOXO4, LGALS3, IGFBP6

Down-regulated or lower (42):
MDK, ANPEP, JAG1, NOP16, CXCL12, HEY1, KRT5, NID1, RRS1, NPTX2, THBS1, CSTA, CYTL1, PPIF, S100A8, HSPA1A, DDIT4, CCNE2, FEZ1, PTGDS, NCAM1, ALB, FGFR2, COL1A1, CCND1,
MAT2A, PRAME, EPHX1, CDC25A, LRRC8D, XIST, SLC39A8, SLC30A1, LAPTM4B, C3, LOC283683, VCAN, GREM1, NETO2, BAG2, MICAL2, S100A9
